CPD003 MCF7 24H-methiazole-10.0
Homo sapiens, Enrichr library LINCS L1000 Chem Pert

Set type: genes differentially expressed after treatment with a drug or compound
Resource: https://clue.io/

Up-regulated or higher (45):
- ADAM17 (ADAM metallopeptidase domain 17)
- ALG12 (ALG12 alpha-1,6-mannosyltransferase)
- ANKRA2 (ankyrin repeat family A member 2)
- ARHGEF10 (Rho guanine nucleotide exchange factor 10)
- ATRAID (all-trans retinoic acid induced differentiation factor)
- B3GALT2 (beta-1,3-galactosyltransferase 2)
- BAHCC1 (BAH domain and coiled-coil containing 1)
- BCLAF1 (BCL2 associated transcription factor 1)
- BHLHE40 (basic helix-loop-helix family member e40)
- BIRC3 (baculoviral IAP repeat containing 3)
- CAPN10 (calpain 10)
- CDC40 (cell division cycle 40)
- CDC42 (cell division cycle 42)
- CEP76 (centrosomal protein 76)
- CHAC1 (ChaC glutathione specific gamma-glutamylcyclotransferase 1)
- CHD8 (chromodomain helicase DNA binding protein 8)
- CHRNA4 (cholinergic receptor nicotinic alpha 4 subunit)
- FAM149B1 (family with sequence similarity 149 member B1)
- FAM153A (family with sequence similarity 153 member A)
- HMBS (hydroxymethylbilane synthase)
- HNRNPA3 (heterogeneous nuclear ribonucleoprotein A3)
- IMPG1 (interphotoreceptor matrix proteoglycan 1)
- JUN (Jun proto-oncogene, AP-1 transcription factor subunit)
- KAZALD1 (Kazal type serine peptidase inhibitor domain 1)
- KDM4A (lysine demethylase 4A)
- LAMP2 (lysosome associated membrane protein 2)
- LILRB3 (leukocyte immunoglobulin like receptor B3)
- LIMCH1 (LIM and calponin homology domains 1)
- MEIS3P1 (Meis homeobox 3 pseudogene 1)
- NPR1 (natriuretic peptide receptor 1)
- OXCT1 (3-oxoacid CoA-transferase 1)
- PDE4DIP (phosphodiesterase 4D interacting protein)
- PDK3 (pyruvate dehydrogenase kinase 3)
- PIGB (phosphatidylinositol glycan anchor biosynthesis class B)
- PLXDC1 (plexin domain containing 1)
- PNP (purine nucleoside phosphorylase)
- PPFIBP2 (PPFIB scaffold protein 2)
- PRPF18 (pre-mRNA processing factor 18)
- RAD50 (RAD50 double strand break repair protein)
- SGF29 (SAGA complex associated factor 29)
- SH3BP5 (SH3 domain binding protein 5)
- TAF1A (TATA-box binding protein associated factor, RNA polymerase I subunit A)
- TBC1D1 (TBC1 domain family member 1)
- TOMM34 (translocase of outer mitochondrial membrane 34)
- ZNF407 (zinc finger protein 407)

Down-regulated or lower (44):
AGK ALDOC AP3S2 ARL1 ASGR2 ATN1 ATP5PF BHMT2 BRCA2 CADM4 CASKIN2 CBFA2T2 CD3G CDKN1A CDS1 CDT1 CHCHD7 CNOT4 CNTNAP1 COMMD4 CTRL DNAJA2 DOP1A DUSP3 EIF4EBP1
ERBB2 FXYD3 GABBR1 GAP43 GAR1 IGFBP1 IGFBP2 IQGAP1 KIF14 LAGE3 LSR MELK PDIA6 RFX5 TP53BP2 WIPF2 ZNF10 ZNF451 ZNF586
